# GSK3A KO MOUSE GSE27395 SAMPLE 1805

Organism: Mus musculus
Source: KEA3, kinase perturbations GEO library
Content: genes that change after a single kinase is perturbed (GEO study)

Genes (346):
1110038B12Rik, 1700123O20Rik, Rbis, 2500002B13Rik, Rtraf, Selenoh, Abracl, Acat2, Acvr2a, Adam9, Adrm1, AF067061, Aimp1, Ajuba, Akr1b1, Amotl2, Ampd2, Ankrd13a, Anp32a, Ap2m1, Asah1, Asns, Atp11b, Atp5f1e, Atp5if1,
Atp5pb, Atp5pf, Atp5po, Atp6ap2, Atp6v0d1, Atp6v1f, AU018091, B2m, Bag6, Bend3, Birc5, Bnip3l, Brk1, Btf3, Btf3l4, Bud31, Cacybp, Calm1, Calm2, Casc3, Cbfb, Ccdc43, Cct4, Cct5, Cct6a,
Cdc5l, Cdk1, Cdkn1b, Cenph, Cetn3, Cfdp1, Cfl1, Chchd10, Ciao2a, Cks1b, Cks2, Clk1, Clstn1, Clu, Cnbp, Cops2, Cox5a, Crabp1, Cripto, Csrnp2, Cth, Cwc15, Nopchap1, Snhg14, Dancr,
Dbf4, Ddx21, Dek, Dnaja1, Dnajb9, Dse, Dstn, Eef1b2, Egr1, Eif1, Eif1ad, Eif1a, Emc2, Ep300, Eras, Erh, Esco2, Ets2, Exosc8, Ezh2, Fbxo11, Fem1c, Fkbp3, Fmnl2, Fnip2,
Fth1, Ftl1, Fxyd6, Tbrg1, Gadd45a, Glrx3, Gm10268, Gm10269, Gm11847, Gm12191, Meioc, GM19586, GM20249, Tcstv2c, Gm2710, Gm3150, Gm3373, GM3601, Gm4076, Gm5805, Gm6788, Mymx, Gmnn, Gng10, Gng5,
Gnl2, Gpc4, Gsk3a, Gsta4, H2az1, Hars1, Haus3, Hdac2, Hint2, Hk2, Hmces, Hmgb1, Hmgb2, Hmgn2-ps1, Hnrnpa0, Hnrnpa3, Hnrnpul1, Hormad1, Hspa8, Icmt, Ifi30, Ifitm1, Ifitm2, Ifrd1, Ik,
Ippk, Ireb2, Ivns1abp, Jpt2, Kctd6, Kdm3a, Kif22, Klf4, Kpna2, Krtdap, Lbr, Lefty2, Lgals1, Lin28a, Llph, LOC100044627, LOC100045848, LOC100503721, LOC100504949, LOC100505062, LOC106740, Lsm5, Lyrm4, Mad2l1, Maf1,
Magoh, Mak16, Mcl1, Mier3, Mix23, Mmachc, Morc1, Mrpl13, Mrpl32, Naa20, Naa50, Nanog, Nap1l4, Ndufa1, Ndufa12, Ndufa2, Ndufaf2, Ndufb10, Ndufb5, Nedd8, Nefh, Nfu1, Nlk, Nme2, Noct,
Nop56, Nr0b1, Ca2, Nucleolin, Nudt3, Nudt4, Ooep, Paip2, Pam16, Park7, Pawr, Pcbp2, Pcnp, Pcolce, Pfdn5, Pfn1, Pgrmc1, Phf13, Pitrm1, Piwil2, Plrg1, Pltp, Pnp, Polr1c, Polr2h,
Ppp1ca, Ppp2r2a, Prc1, Prl2c3, Pros1, Psip1, Psmb4, Psmc4, Psmd8, Pttg1ip, Rad1, Rapgef2, Rbm7, Rbms1, Rbpj, Rc3h1, Rfwd3, Rgs19, Rheb, Rnaseh2b, Rpa2, Rpl17, Rpl22l1, Rpl35, Rpl35a,
Rpl39-ps1, Rpl4, Rpl6, Rps12, Rps12-ps24, Rps24, Rps25, Rps27l, Rybp, S100a10, Sap30, Sat1, Sdhd, Sem1, Serbp1, Sfr1, Sfxn3, Sgf29, Shcbp1, Sinhcaf, Skp1, Slc25a4, Slc2a1, Slc35e1, Slc38a4,
Slc3a2, Slc71a2, Slc7a3, Smim14, Smim15, Smtnl2, Snhg1, Snhg6, Snrnp27, Snrpb2, Snrpd1, Snrpf, Snrpn, Socs3, Sox2, Spink1, Spp1, Srpk1, Srsf3, Ssb, St13, Stmn1, Sub1, Sugt1, Sumo1,
Swi5, Tab2, Tasor, Tceal9, Tent4b, Tex10, Tex30, Thoc7, Thumpd1, Tial1, Tma7, Tmbim6, Tmco1, Tmem126a, Tmem256, Tmod1, Tmsb4x, Tmx2, Tpm4, Trap1a, Trappc8, Trim59, Tsc22d1, Tubb2a, Tubb2b,
Txn1, Txndc17, Ube2a, Ube2c, Ube2e1, Uchl3, Uqcrb, Uqcrc2, Uqcrfs1, Urah, Urod, Vbp1, Vcl, Vim, Ywhaz, Zbtb11, Zbtb44, Zfp280b, Zfp36l1, Zfp960, Zscan26
